Phosgene 6371 mouse GSE2565 sample 3610
Mus musculus, Enrichr library Drug Perturbations from GEO

Study: GSE2565
Set type: genes differentially expressed after treatment with a drug or compound
Resource: http://www.ncbi.nlm.nih.gov/geo/

Up-regulated or higher (261):
1200015M12Rik 1200016E24RIK 3930401B19Rik Ace Acta2 Adamts15 Adamts1 Adm Adrb2 Ago2 Agrn Akap12 Alas1 Alas2 Alcam Aldh1a1 Aldh3a1 Amotl2 Aqp1 Arpc2 Arpc5 Atf3 Atf4 Atp5f1d Atp8a1
Bag3 Brd2 Btg2 C4b Cald1 Cbx4 Ccn1 Ccnl1 Cd24a Cdkn1a Cdo1 Cebpb Cebpd Cfd Chchd2l2 Chi3l1 Cited2 Cldn5 Cldn7 Clec2d Clic3 Clu Cnn2 Cox6b1 Ctss
Cxcl12 Cxcl17 Cyp4b1 Dcn Ddit4 Ddx3x Ddx6 Dennd5a Dnaja1 Dnaja4 Dnajb1 Dnajb4 Dusp1 Dusp16 Dusp3 E430024C06RIK Edn1 Efnb1 Egr1 Egr2 Eif1 Eif3b Eif4a1 Eif5 Emd
Epha2 Epn1 Errfi1 Ets2 Ezr F2r Fgfbp1 Fmo2 Fos Foxj1 Fth1 Ftl1 Gclc Gclm Gipc2 Glo1 Glul Gm12191 Gm12481 Gm13363 Gm5526 Gm9790 Gng11 Gpx1 Gpx4
Gsto1 Gstp1 Gstt1 H1f2 H2-Ea H2bc13 H3f3b Hba-a1 Hc Hmox1 Hnrnpu Hp Hsd11b1 Hsd17b11 Hsp90aa1 Hsp90ab1 Hspa1a Hspa1b Hspa8 Hspb1 Hspd1 Hspe1 Hsph1 Ier2 Ier3
Ifitm1 Ifitm3 Ifrd1 Igfbp6 Il11ra3 Jdp2 Jun Junb Jund Kdelr1 Klf2 Klf3 Klf4 Klf6 Klf9 Krt18 Krt8 Lamp1 Larp4b Ldhb Lmo4 Ltf Malat1 Mat2a Mfge8
Mid1ip1 Morf4l1-ps1 Mt1 Mt2 Ndufa1 Ndufa3 Ndufs2 Nfkbia Arc Nppa Nr4a1 Id3 Osgin1 Pabpc1 Pcbp1 Pcolce Pde4b Per1 Phlda1 Pim3 Plac9 Polr2m Pon1 Ppp1r10 Ppp1r15a
Ppp2r1a Prdx1 Prdx6 Prpf8 Ptgs2 Ptma Ptprb Tns1 Rab5c Raly Ramp2 Rasl11b Rassf3 Rela Retnla Rgcc Rhob Rhoj Zfp36 Rpl10 Rpl13a Rpl17-ps10 Rpl22l1 Rpl26 Rpl31-ps17
Rpl36 Rps14 Rps16-ps2 Rps2 Rps23 Rps28 Rps6-ps4 Rps8 S1pr1 Scarb2 Scgb3a1 Selenbp1 Selenow Serpinb6a Serpinb6b Sgk1 Sidt2 Slc10a6 Slc25a25 Slc25a3 Slc38a2 Slc3a2 Smad6 Smad7 Sparcl1
Sppl3 Spry1 Sptan1 Sptbn1 Sqstm1 Sun2 Tagln Tcim Tent5c Thbs1 Timp2 Timp3 Tiparp Tmcc2 Tmem176a Tnfrsf12a Tnnt2 Tob1 Tob2 Top1 Tpt1 Trp53inp2 Tsc22d3 Tuba1b Txnip
Txnrd1 U2af2 Ubb-ps Ubc Uba52 Ucp2 Uqcrfs1 Wnk1 Ybx1 Zfand5 Zfp36l1

Down-regulated or lower (339):
Cbr2, Rpl10a, Thbd, Gns, Gucy1b1, Arap2, Trib2, Tjp1, Wasf2, Mpeg1, Lyve1, Gsap, Rpl5, Morf4l1, Ear12, Sh3bgrl, Phldb2, Scp2, Ctdsp2, Krt4, Spock2, Osbp, Cat, Cyth3, Spcs2, Eng,
H2-Q6, Klhl5, Loxl1, Rps15a, Acot7, Rpl35a, Egfl7, Rpl39, Oaz2, Ly6c1, Gnb1, Gm6788, Tuba1a, Methig1, Sparc, Col1a2, Ptprc, Mrfap1, Col6a2, Myrf, Nop10, Eln, Clptm1l, Gnb2, Rpl34,
Hsp90b1, H2az1, Anxa4, Tmsb4x, GM3601, Gm3150, Ptgr1, Sftpd, Cp, Creld2, Icam2, Atp5f1b, Scgb1a1, Arl1, Tspan9, Mbnl1, Hyal2, Plagl1, Clec14a, Eif3f, Itgb2, Sftpa1, H2ac23, Clic4, Srgn,
Ccdc186, Sar1b, Selenop, Srsf1, Ube2d3, Mprip, Cav1, Gpam, Actg1, LOC100044627, Mob4, Hexa, Rtn4, Ogn, Rhoa, Itm2c, Sdcbp, Ssr1, Tusc3, Cltc, Fasn, Ctsb, Anxa5, Sox18, Rpl21,
Chmp5, Plod2, LOC100503721, Gm14326, Mfap4, Ptpn12, Scel, Gm14419, Calm2, Hmgn2-ps1, Cytip, Cd81, Prnp, Inmt, Ssr3, Srsf5, Ppp1ca, Cyfip1, Cd36, Bgn, Cd93, Itga8, Tmco1, Tgfb1i1, Vdac1,
Scgb3a2, Calm1, Adrb1, Fkbp1a, Selenof, Tmed2, Hmgn1, Aplnr, Cxcl15, Erh, Antxr2, Gapdh, St8sia4, Apoe, Dynll1, Tmem50b, Lmo7, Cav2, Dram1, Rnasek, Ndufa8, Gsn, Mfap5, Ankrd33b, Col3a1,
Pfn1, Postn, Lamtor3, Pcolce2, Col1a1, H2-Aa, Gm16374, Gpc3, Igfbp2, Rplp0, Serinc3, Tmem14c, Atp5pd, Ei24, Rpn1, Ostc, Abracl, Cyba, Bcam, Rpl37rt, 9530068E07Rik, Crip1, Dek, Tm9sf3, Gdpd3,
Ppic, Tgoln2, Ltbp4, Rpl31-ps12, Upk3b, Lyz1, Ca2, Gja4, Ddx5, Rnase4, BC094435, Hspa5, Vamp8, Adh1, Hpgd, Laptm4a, Lcn2, Eef1g, Manf, Csrp1, Ccl6, Vegfa, Ca4, Skp1, Ddx17,
Kdr, Ripply3, Ets1, Emp1, Uqcrb, Calr, Ankrd44, Tspan7, Ctsd, Chia1, Macf1, Mxra8, Bpifa1, Lrrc58, Tmsb10, Tmem100, Acta1, Kit, Ndst1, Golga7, Rps5, Cers2, Map7d1, Lgals1, Ctsc,
Ppp2ca, Gm12508, Saraf, Hs2st1, Ctsh, Abhd17c, Fermt2, Pltp, Sftpc, Ppib, Pdia3, Fam174b, Scd2, Bsg, Gyg1, Ctnnb1, Tmem165, Atp5pf, Chil3, Pnrc2, Septin7, Parp12, B2m, Cdh11, Rpl11,
Anxa3, Rac1, Slc34a2, Cst3, Actr2, Sftpb, Rps7, Prkar1a, Impdh1, Mff, Naxe, Cox6a1, GM20253, Otud7b, Vim, Luc7l3, Neat1, Rpl4, Scd1, Gm6402, Tmt1a, Rpl27a, H2-K1, Actb, Hnrnpa3,
Ppid, C3, Atp5f1e, Glmp, Ddost, Psma2, Fabp5, Col6a3, Nrep, Sft2d1, Cyb5a, Myh9, Rps3a1, Mrc1, Elovl1, Tmed9, Eif5a, Prickle1, Lyz2, Ager, Mndal, Nme2, Gm11847, Txndc5, Ly6a,
Cd74, Tyrobp, Coxfa4, Itm2b, Kdelr2, P4hb, Tcp1, Cept1, Cystm1, Ear2, Sumo2, Snx3, Gm7334, Nedd8, Igfbp7, Msn, Akr1b1, Cdh1, H2-L, Gm5805, Tpm4, Vwf, Cadm1, Krt7, Gzma,
Paics, Col4a2, Vdac3, Gm19579, Plk2, Sema3e, Shisa5, Sox7, Ccl5, Prx, Rpl8, AU020206, Svil
